BCB000039
Homo sapiens, DSigDB

Evidence: expression signature from Connectivity Map microarrays

Down in MCF7 cells (5):
- COG5 (component of oligomeric golgi complex 5)
- EGR3 (early growth response 3)
- FAM30A (family with sequence similarity 30 member A)
- JAK2 (Janus kinase 2)
- RET (ret proto-oncogene)

Up in MCF7 cells (13):
- CYP1B1 (cytochrome P450 family 1 subfamily B member 1)
- UGT1A4 (UDP glucuronosyltransferase family 1 member A4)
- UGT1A10 (UDP glucuronosyltransferase family 1 member A10)
- UGT1A9 (UDP glucuronosyltransferase family 1 member A9)
- UGT1A6 (UDP glucuronosyltransferase family 1 member A6)
- LMCD1 (LIM and cysteine rich domains 1)
- ALDH1A3 (aldehyde dehydrogenase 1 family member A3)
- DLX2 (distal-less homeobox 2)
- UGT1A1 (UDP glucuronosyltransferase family 1 member A1)
- UGT1A8 (UDP glucuronosyltransferase family 1 member A8)
- TIPARP (TCDD inducible poly(ADP-ribose) polymerase)
- CYP1A1 (cytochrome P450 family 1 subfamily A member 1)
- DDIT4 (DNA damage inducible transcript 4)

Up in PC3 cells (3):
CYP1A1 CYP1B1 TIPARP
